# LJP005 HS578T 24H-WZ-3105-3.33

Organism: Homo sapiens
Source: Enrichr library LINCS L1000 Chem Pert
Set type: genes differentially expressed after treatment with a drug or compound
Resource: https://clue.io/

Up-regulated or higher (94):
- LTBP1 (latent transforming growth factor beta binding protein 1)
- SLC39A6 (solute carrier family 39 member 6)
- MMP9 (matrix metallopeptidase 9)
- EPHA3 (EPH receptor A3)
- FABP4 (fatty acid binding protein 4)
- CILP (cartilage intermediate layer protein)
- ITGAV (integrin subunit alpha V)
- TKTL1 (transketolase like 1)
- ITM2A (integral membrane protein 2A)
- MFAP5 (microfibril associated protein 5)
- SELENOP (selenoprotein P)
- MYCN (MYCN proto-oncogene, bHLH transcription factor)
- PDGFRA (platelet derived growth factor receptor alpha)
- TIMP3 (TIMP metallopeptidase inhibitor 3)
- LAGE3 (L antigen family member 3)
- CXCL10 (C-X-C motif chemokine ligand 10)
- COL18A1 (collagen type XVIII alpha 1 chain)
- COL10A1 (collagen type X alpha 1 chain)
- AGL (amylo-alpha-1,6-glucosidase and 4-alpha-glucanotransferase)
- MAN2A2 (mannosidase alpha class 2A member 2)
- GULP1 (GULP PTB domain containing engulfment adaptor 1)
- MXRA5 (matrix remodeling associated 5)
- COL11A1 (collagen type XI alpha 1 chain)
- LAMA5 (laminin subunit alpha 5)
- GASK1B (golgi associated kinase 1B)
- PAX8 (paired box 8)
- ASAH1 (N-acylsphingosine amidohydrolase 1)
- AMFR (autocrine motility factor receptor)
- COMP (cartilage oligomeric matrix protein)
- MEIS1 (Meis homeobox 1)
- FAM171A1 (family with sequence similarity 171 member A1)
- CST3 (cystatin C)
- CCN2 (cellular communication network factor 2)
- FAM107A (family with sequence similarity 107 member A)
- CLEC2B (C-type lectin domain family 2 member B)
- TLR4 (toll like receptor 4)
- ASCL1 (achaete-scute family bHLH transcription factor 1)
- TMBIM6 (transmembrane BAX inhibitor motif containing 6)
- ADIPOQ (adiponectin, C1Q and collagen domain containing)
- SYNGR3 (synaptogyrin 3)
- REEP5 (receptor accessory protein 5)
- MSX1 (msh homeobox 1)
- VTCN1 (V-set domain containing T cell activation inhibitor 1)
- RRAGD (Ras related GTP binding D)
- CD9 (CD9 molecule)
- ERBB4 (erb-b2 receptor tyrosine kinase 4)
- IFIT1 (interferon induced protein with tetratricopeptide repeats 1)
- COL4A5 (collagen type IV alpha 5 chain)
- CXCL9 (C-X-C motif chemokine ligand 9)
- PTGDS (prostaglandin D2 synthase)
- RNASET2 (ribonuclease T2)
- DNAJC12 (DnaJ heat shock protein family (Hsp40) member C12)
- ALDH7A1 (aldehyde dehydrogenase 7 family member A1)
- PIK3R1 (phosphoinositide-3-kinase regulatory subunit 1)
- F13A1 (coagulation factor XIII A chain)
- CTTN (cortactin)
- CST7 (cystatin F)
- CCL4 (C-C motif chemokine ligand 4)
- LRBA (LPS responsive beige-like anchor protein)
- EGR1 (early growth response 1)
- ABCA1 (ATP binding cassette subfamily A member 1)
- LRRC17 (leucine rich repeat containing 17)
- SCUBE2 (signal peptide, CUB domain and EGF like domain containing 2)
- ISG15 (ISG15 ubiquitin like modifier)
- BLNK (B cell linker)
- ADH1B (alcohol dehydrogenase 1B (class I), beta polypeptide)
- FBLN1 (fibulin 1)
- MAN2B1 (mannosidase alpha class 2B member 1)
- HBB (hemoglobin subunit beta)
- G0S2 (G0/G1 switch 2)
- ASPN (asporin)
- DAD1 (defender against cell death 1)
- SORL1 (sortilin related receptor 1)
- CCL8 (C-C motif chemokine ligand 8)
- GPX3 (glutathione peroxidase 3)
- ADAMDEC1 (ADAM like decysin 1)
- SKP1 (S-phase kinase associated protein 1)
- GSN (gelsolin)
- SPARCL1 (SPARC like 1)
- LDOC1 (LDOC1 regulator of NFKB signaling)
- ALDH6A1 (aldehyde dehydrogenase 6 family member A1)
- AAMDC (adipogenesis associated Mth938 domain containing)
- MT1F (metallothionein 1F)
- LGALS3BP (galectin 3 binding protein)
- CFD (complement factor D)
- AP3S1 (adaptor related protein complex 3 subunit sigma 1)
- CLU (clusterin)
- SCNN1A (sodium channel epithelial 1 subunit alpha)
- IFI44L (interferon induced protein 44 like)
- ATP2B1 (ATPase plasma membrane Ca2+ transporting 1)
- EGR3 (early growth response 3)
- PLIN1 (perilipin 1)
- GAA (alpha glucosidase)
- COL14A1 (collagen type XIV alpha 1 chain)

Down-regulated or lower (81):
RFC2 ALDH1A1 CDC25B MED1 BAG3 IER5 DUSP3 FDFT1 SLC38A2 DNAJB1 FXYD5 STUB1 CCND2 CTBP2 H2AZ1 FOXO3 PLK1 TIPARP MUC5B NUP62 AUTS2 TXNRD1 TNFRSF21 LASP1 CDC20
PCNA KIF14 TUBA4A CEACAM6 HMOX1 ATF4 USP22 CARD10 ASS1 XBP1 FOSL1 DNAJA1 COA3 UBE2C NKX3-1 HMGCS1 INHBB NUP85 HSPA8 SERPINB2 MACF1 NEB DDIT4 MAFF CDC42EP3
CCNA2 SMC4 JMJD6 S100P SPINK1 PDGFA LDLR TNNC2 TXLNA GABRP KLK5 SLC6A14 HIRA TFAP2C ANPEP MID1 KLF11 SLN DNAJC7 ABL1 ADGRG2 HSPA6 PNMA2 TRAPPC3 GLOD4
C2CD5 KPNA2 FABP7 H1-0 NET1 RAE1
